# LJP005 A549 24H-XMD16-144-0.37

Organism: Homo sapiens
Source: Enrichr library LINCS L1000 Chem Pert
Set type: genes differentially expressed after treatment with a drug or compound
Resource: https://clue.io/

Up-regulated or higher (36):
- ABAT (4-aminobutyrate aminotransferase)
- ARID5B (AT-rich interaction domain 5B)
- ATP6V1D (ATPase H+ transporting V1 subunit D)
- BEX3 (brain expressed X-linked 3)
- CDKN1A (cyclin dependent kinase inhibitor 1A)
- CHN2 (chimerin 2)
- CPVL (carboxypeptidase vitellogenic like)
- CREM (cAMP responsive element modulator)
- DHRS2 (dehydrogenase/reductase 2)
- DNAJC12 (DnaJ heat shock protein family (Hsp40) member C12)
- EPM2AIP1 (EPM2A interacting protein 1)
- FAS (Fas cell surface death receptor)
- FDXR (ferredoxin reductase)
- FUCA1 (alpha-L-fucosidase 1)
- GADD45A (growth arrest and DNA damage inducible alpha)
- GREB1 (growth regulating estrogen receptor binding 1)
- GSTM3 (glutathione S-transferase mu 3)
- H2AC6 (H2A clustered histone 6)
- IL1R2 (interleukin 1 receptor type 2)
- LAMC1 (laminin subunit gamma 1)
- MT1H (metallothionein 1H)
- MT1X (metallothionein 1X)
- MYO6 (myosin VI)
- PCCA (propionyl-CoA carboxylase subunit alpha)
- PEG3 (paternally expressed 3)
- PIK3CD (phosphatidylinositol-4,5-bisphosphate 3-kinase catalytic subunit delta)
- PLA2G2A (phospholipase A2 group IIA)
- PON2 (paraoxonase 2)
- RFX5 (regulatory factor X5)
- SESN1 (sestrin 1)
- SLC26A3 (solute carrier family 26 member 3)
- SPON1 (spondin 1)
- TIGAR (TP53 induced glycolysis regulatory phosphatase)
- TP53TG1 (TP53 target 1)
- UGT2B17 (UDP glucuronosyltransferase family 2 member B17)
- ZMAT3 (zinc finger matrin-type 3)

Down-regulated or lower (52):
- ZBTB18 (zinc finger and BTB domain containing 18)
- CKS1B (CDC28 protein kinase regulatory subunit 1B)
- CDC45 (cell division cycle 45)
- CEACAM6 (CEA cell adhesion molecule 6)
- BGN (biglycan)
- NR2F1 (nuclear receptor subfamily 2 group F member 1)
- NIBAN1 (niban apoptosis regulator 1)
- PRIM1 (DNA primase subunit 1)
- LTF (lactotransferrin)
- RGS4 (regulator of G protein signaling 4)
- CRABP2 (cellular retinoic acid binding protein 2)
- ZNF395 (zinc finger protein 395)
- TNS1 (tensin 1)
- PCOLCE (procollagen C-endopeptidase enhancer)
- TRIP13 (thyroid hormone receptor interactor 13)
- VTCN1 (V-set domain containing T cell activation inhibitor 1)
- LYPLA1 (lysophospholipase 1)
- KCTD12 (potassium channel tetramerization domain containing 12)
- SPRY2 (sprouty RTK signaling antagonist 2)
- RGCC (regulator of cell cycle)
- GABRP (gamma-aminobutyric acid type A receptor subunit pi)
- RAB25 (RAB25, member RAS oncogene family)
- SYNCRIP (synaptotagmin binding cytoplasmic RNA interacting protein)
- AQP3 (aquaporin 3 (Gill blood group))
- PIK3R1 (phosphoinositide-3-kinase regulatory subunit 1)
- ARHGDIB (Rho GDP dissociation inhibitor beta)
- CHI3L1 (chitinase 3 like 1)
- SRD5A1 (steroid 5 alpha-reductase 1)
- DSCC1 (DNA replication and sister chromatid cohesion 1)
- IGLL1 (immunoglobulin lambda like polypeptide 1)
- CXCL14 (C-X-C motif chemokine ligand 14)
- COL1A1 (collagen type I alpha 1 chain)
- MCM5 (minichromosome maintenance complex component 5)
- CP (ceruloplasmin)
- DCN (decorin)
- PFKFB3 (6-phosphofructo-2-kinase/fructose-2,6-biphosphatase 3)
- AUTS2 (activator of transcription and developmental regulator AUTS2)
- KLK11 (kallikrein related peptidase 11)
- TMPO (thymopoietin)
- TFPI2 (tissue factor pathway inhibitor 2)
- IGLL3P (immunoglobulin lambda like polypeptide 3, pseudogene)
- COL1A2 (collagen type I alpha 2 chain)
- MAPK13 (mitogen-activated protein kinase 13)
- S100A9 (S100 calcium binding protein A9)
- CLEC5A (C-type lectin domain containing 5A)
- IGL (immunoglobulin lambda locus)
- ZWILCH (zwilch kinetochore protein)
- TACSTD2 (tumor associated calcium signal transducer 2)
- NPR3 (natriuretic peptide receptor 3)
- FOLR1 (folate receptor alpha)
- POLE2 (DNA polymerase epsilon 2, accessory subunit)
- ADH1B (alcohol dehydrogenase 1B (class I), beta polypeptide)
